Perturbed factor: PARP1 (DataSet_03_464)
Organism: Homo sapiens
Source: KnockTF
Method: differential expression after knockdown or knockout of a transcription factor or cofactor; direction is not given

Most changed genes, in the source's order (500):
PLBD1, ZNF835, RGS7BP, MRC1, ZFP3, KLK15, CAPN13, KRT75, PIK3CG, SPATA31H1, KRT4, HAVCR1, MEIS3P1, PTGIS, IL33, ACOT12, CYP17A1, XIRP2, SPATA12, PLVAP, ARHGAP6, ZNF454, KRTAP19-1, ZNF671, DRC11,
KRTAP3-2, TCF15, ACSM1, CPLX4, HSPA6, CYP2C9, PRAMEF9, CHRNA2, ASPN, FOLR3, PPP1R3C, KCNU1, PRAMEF5, HORMAD2, P2RY14, GPX5, OR6A2, RARRES2, CMKLR1, SLC30A8, XAGE2, SLC22A10, RSPH6A, PPEF2, VTRNA1-2,
FAM25C, SLC35F4, PCDHA2, IDI2-AS1, CEACAM20, TSTD1, SCTR, LDHAL6A, KLHL33, CASS4, KISS1, CHRNA1, CLDN22, GAGE10, KRTAP4-2, KCNA4, MEIG1, RHOH, FAM41C, MSTN, PKD1L3, ARL5C, TEX101, PRAM1, CD86,
IL4, PABPC1L2B, SCEL, USP29, ELAVL2, ACRBP, IL13, PIWIL3, PLA2G12B, CHI3L2, FCAMR, PAGE2B, DEFA5, SCGB1D2, KRTAP5-9, VRTN, SPATA16, MOBP, TRAF3IP3, GABRB3, NRXN1, ABCB5, KRTAP1-3, TAL1, BTLA,
CX3CR1, ASB11, RGS8, TAS2R38, BARHL1, ACCSL, DEFB126, OSM, KCNE3, IZUMO2, DNAI2, CAV3, RXFP1, TSPAN8, ZNF750, GUCA1B, MAGEB2, PCDH15, PLA2R1, EYS, KCNV1, RNU6ATAC, KRT84, RHOXF1, GPR183,
CRYBA4, ZNF474, IL31, OTOP3, DDX4, CPO, KRTAP3-1, DRGX, ZNF534, KBTBD12, SPMIP2, TAS2R3, GALNTL5, KRTAP5-10, ST8SIA1, TBX5, MYO16, CCL17, CLEC3A, MEP1B, SYT16, SERPINB9, TRIM63, CFB, SPDYE1,
CCDC42, CRYBA1, KRTAP1-5, FOXS1, KLF1, POM121L4P, MEG8, HCP5, CA9, CCKAR, PGC, CRYAB, HAS2, TFEC, TMEM229A, CD248, ZC3H11D, DSCR9, TUBB1, GZMM, DCST1, HEPACAM2, FER1L6, FMOD, OR2T8,
KCNJ9, AOX2P, PDCD1, ANXA8L1, PARP1, LSAMP, GRM1, PCDH12, GRM5, HRH4, PLCH2, TRIM40, CTXN3, SLC23A1, PCDHA6, PRL, PAPOLB, MRGPRE, OPN4, ZBTB32, IGFL1, ECT2L, UOX, TCP10L, PASD1,
FBXW10, CCDC141, DEFB134, UNC45B, TRPM8, ERAS, SCN2B, SLC39A12, SLC28A2, MEFV, F13B, IGLON5, SLC6A20, MGP, TPH2, AR, TMCO2, ZNF80, MTTP, LRRC70, NCR2, RIPPLY1, PRDM14, IGF1, ANKRD34C,
CEACAM16, ARHGAP30, LAD1, THNSL2, IGFALS, MTMR9LP, IGFL4, FSTL5, ETV1, DRC5, SAGE1, LCP2, MIOX, MAGEB6, C4BPB, RAD51AP2, SNORD11B, HDGFL1, RAB19, LDHAL6B, TPSD1, SH3GL1P2, LILRA2, MPV17L, LRRTM3,
GAS2L2, CDH6, TAS2R13, BCAR4, TYROBP, LTA, CSRP3, TMPRSS11F, GJB5, CLCA4, IL19, RUFY4, ALPI, XIRP1, TAGLN3, PRSS48, SPDYE6, GIMAP2, AWAT2, NXF5, MIR320A, UNC5D, PXDNL, LUZP2, PTPRO,
GJD2, ZNF626, HLA-G, MSR1, OSTN, NAV3, CTSW, IMPG2, IFITM4P, MMP8, STOML3, OMG, MYOT, DKK4, SFTPA2, NEUROD4, ANKRD30B, MGAM, CCKBR, NCAN, PODN, TACSTD2, AADAC, NDP, MS4A3,
DAO, GCOM1, CIB3, SAMSN1, CUBN, PAX1, C14orf39, FBP2, GRK7, ATP1B4, RFPL1S, FGFBP2, OR2J3, GPR6, WEE2, STAB2, CACNG2, PARP12, C1orf185, TNFAIP6, TMEM72, HS3ST5, ITGBL1, CIDEC, SPINK9,
NGB, SLC5A1, FUT6, BAGE2, CLCA2, BCAN, HGD, IRF6, SLC22A3, CFHR4, DDX11L2, SPHKAP, KCNJ13, PTTG2, NMBR, FOXD4L3, KLRC4, SERPINA3, OR3A2, KRT38, CACNG1, LILRA6, NLRP13, KRTAP19-4, FOSB,
IL17F, GALNT14, SFRP2, ACY3, KLHL1, TBC1D3B, FMR1-AS1, MYPN, ABCA13, PCDHA5, APOA1, DHRS9, SLFN14, KCNK10, SNORA28, C20orf203, PRDM7, MASP1, MYCT1, RIMBP2, IYD, ALLC, GCM1, PRKX, CCDC38,
INSL5, TNFSF18, TPRXL, KCNH8, CPNE4, POU5F2, PLN, EPO, CPA1, MUSK, ZP1, KCNK4, TBX10, CYP2C18, TMEM119, TMED6, KRT33A, MIR454, MBD3L5, PDE4C, RFPL3, PNPLA5, PKP3, MASP2, IGFBP1,
TCAM1P, MAGEL2, NOX4, FGR, GRIA3, EVI2A, LILRB1, BEST2, GUCY2C, CXCR2P1, DGKB, LMOD2, MIR298, OR7D2, MIR125B2, SPMIP5, TMEM31, TMEM232, CNR1, PRR16, HAMP, ABCC9, TF, CHADL, ARSD,
POMC, SLC17A8, ASTN1, KCNA10, FMO1, NR1I2, SLC25A31, MEST, GLRA4, CSAG3, SFTPC, NODAL, PPP1R14D, TMEM95, LGALS9C, MEF2B, KIR3DX1, ST8SIA4, BTK, CD160, IL5RA, MYT1L, GIPC2, KPNA7, XAF1,
GRIA4, FAM194C, IGFL2, HEATR4, CPN1, NEB, C1orf56, SYNPO2L, HRH2, POSTN, TSNAX-DISC1, TNXA, GPR119, PTH, XKR7, RFPL3S, U2AF1, CTAGE11P, COL20A1, KLRD1, KLRC3, PIRT, HLA-DQA2, FOXR1, PDE6C,
BCL2L10, RTL1, AOC3, KCNJ10, TAS2R10, ZNF665, CCR3, FKBP6, PNLIPRP3, KRT6A, APOBEC3A, PKD2L2, TMC3, PAEP, WNT9B, HSD3B2, NHLH1, ITLN2, ZPLD1, SAMD7, RPL21P44, GRID2, DKK2, SPATA31J1, TLR7
